Organism: Homo sapiens
Source: Enrichr library L1000 Kinase and GPCR Perturbations
Set type: genes differentially expressed after knockdown, knockout, mutation or overexpression of the named gene
Resource: https://clue.io/

Up-regulated or higher (300):
ACR, ACSS3, ADAM30, ADAMTS13, ADRA1A, ADRA1D, ALK, ANGPTL8, ARB2A, ARFRP1, ARHGAP1, ASIC3, ASIP, ATF5, ATP1B4, ATP2B3, B3GALT1, BCKDK, BCL2, BMP3, BTBD18, C13ORF41, C19orf73, C1orf159, C2CD2L,
C6orf120, CA5B, CABP2, CACNA1I, CAPN11, CAPN6, CCDC40, CCDC85B, CCNJ, CCNL1, CCT8L2, CD5, CDH9, CDKAL1, CFAP43, CFAP46, CFAP74, CHRNA10, CHRNA4, CLDN11, CLK2, COQ7, CPNE6, CRHR1, CRHR2,
CRX, CRYBA4, CSN1S1, DDAH1, DDO, DDR1-DT, DDX28, DHX58, DUS2, DYRK3, EFNA2, ELOA2, EML3, EPO, ERC2, EXOSC2, EXTL1, FAIM, FAM153A, FAM182B, FAM66D, FAM76A, FBXL8, FBXW10B, FFAR3,
FGD1, FGF18, FKBP6, FN3K, FOXC2, FOXD3, FSCN2, FZD9, GABRQ, GCNT4, GFOD2, GGTLC2, GHSR, GIPR, GNAT1, GPR135, GPR31, GPR45, GRIN2B, GSTA3, H3C6, HCG4B, HCG9, HES2, HIC1,
HOXC5, HOXD12, HRH3, HSF4, HTR7, HTR7P1, HTRA1, IKBKE, IL12A, IMPG2, INTS15, ITFG2, JAK3, JHY, KAZALD1, KCNA1, KCNC4, KCND1, KIAA1654, KIF1A, KLRG1, KNL1, KPLCE, KREMEN2, KSR1,
LCAT, LCT, LDHC, LGALS4, LHCGR, LIN7B, LINC01587, LOC100131532, LOC100506571, LOC220077, LOC400084, LRP3, LRRC14, LRRC36, LRRC8B, MAP2K5, MAPK4, MBNL1, MC3R, MEIS2, MFAP3L, MGAT2, MGC2889, MPI, MROH9,
MRPS12, MSI1, MTERF4, MTMR8, MTRF1L, MYCT1, MYF5, MYH15, MYO9A, MZF1, NAA80, NAG18, NDUFAF5, NR5A1, NUP214, OPRD1, OPRL1, OR10H2, OR11A1, OR3A2, OR6A2, OR7A17, OSBPL7, P2RX2, PARD6B,
PART1, PAX7, PCDHA10, PCDHA5, PCDHB11, PCDHB3, PCDHB8, PCDHGA1, PCYT1B, PDCD2, PDGFB, PDIA2, PGK2, PHF14, PIN1P1, PIWIL2, PLA2R1, PLCB2, PLCG1, POU3F1, PPIA, PRDM11, PROC, PRRG3, PRX,
PSORS1C1, PTGER3, PTPRJ, PURG, PVT1, PYHIN1, QTMAN, RAB3D, RAI1, RAPSN, RASGRF1, RBM26, RBMXL2, RBP3, RNF17, ROBO4, ROR1, ROS1, RPL18, RPS19, RPS2, RRAGB, RUVBL1, SAA3P, SARDH,
SCGB1D1, SCN11A, SCYL3, SDC1, SDK2, SEC14L4, SEMA3D, SEMA7A, SENP3, SERPIND1, SFRP5, SHH, SIGLEC7, SIGLEC8, SLC12A4, SLC16A8, SLC17A1, SLC19A4P, SLC49A3, SLC7A10, SLC9A3, SLCO1A2, SMAD5-AS1, SMG7-AS1, SNTG2,
SP3P, SP4, ST3GAL6, STIMATE, STMN3, STUM, TACR1, TEX13A, TIMM50, TLL2, TMEM121, TMPRSS15, TMPRSS5, TMSB10, TNFRSF25, TNXB, TP53AIP1, TRADD, TRBC2, TRBV10-2, TREX2, TRMO, TSPOAP1, TUBG2, TULP1,
U2AF2, UBASH3A, UCN, UCP1, UMPS, USP2, USP29, VAV3, VAX2, VNN3P, VWA7, WDR25, WDR59, WNT3, XCR1, ZBP1, ZBTB14, ZFHX2, ZNF174, ZNF197, ZNF221, ZNF3, ZNF614, ZNF839, ZPR1P1

Down-regulated or lower (300):
AARS1, AARSD1, ABCB11, ACTB, ACTR8, ADCK2, ADGRB3, ADGRE3, AKIP1, AMBN, AMELX, AMOT, ANKLE2, ANKS1B, APC, APOL6, ARID3A, ASB7, ASCC2, ATAD5, ATXN7L1, ATXN8OS, BAG3, BAZ2A, BBS1,
BLMH, BLTP3B, BLZF1, BNIP1, C2orf42, CADPS, CAPN5, CASP5, CASR, CC2D1A, CCDC28B, CCDC30, CCDC93, CCL16, CDC45, CDT1, CENPM, CEP152, CEP350, CFAP70, CFL1, CHAF1A, CHRM5, CHRNE, CLOCK,
CLTC, CNTLN, COQ8B, COX10, CPS1-IT1, CSF2, CTNNA1, CTNNAL1, CYP3A43, CYP7A1, DAO, DCLK2, DDB1, DDX41, DMTN, DNAJC28, EFCAB14, ELL, ELP6, EN2, EPCIP, EPS15L1, ERAP1, ERICH1, ESS2,
EYA3, FAF2, FAM224A, FANCC, FBXO22, FBXO7, FKBP8, FOXD2, FOXRED2, FSCN3, FSTL4, GABRA3, GABRG3, GAD2, GALK2, GAPDH, GATA4, GK3, GLP2R, GPATCH8, GPR52, GRIN2A, GUCY1A2, H2BC15, HERC3,
HIRIP3, HNF4A, HOXB9, HOXC13, HSD17B10, HSPA12A, HTR5A, HUWE1, IDI2-AS1, IFNB1, IL3, IL9, INPP4B, IP6K1, IQCE, JAK2, JMJD6, KCNIP1, KCNJ6, KCNK15, KDM5A, KIR2DL1, KLHL22, KLHL26, KLHL28,
LAMTOR5, LAS1L, LCMT2, LENEP, LMAN2, LOC100131298, LOC100131510, LOC100287483, LOC51145, LPAL2, LRP1B, LRRC42, LSM1, MADCAM1, MAP2K4, MAPK1, MAS1, MASP2, MCM5, MEAF6, METTL2B, MGA, MIA2, MIA3, MIEF1,
MINAR1, MNX1, MOB3B, MON2, MORC1, MYEF2, MYT1L, N4BP2L2-IT2, NAA10, NBR1, NCOR1, NEUROD6, NOL12, NOX3, NPC1, NPHS1, NPVF, NR1I3, NR2F6, NR6A1, NRG2, NRIP1, NSD3, NSDHL, OCRL,
OSBP, OSBP2, OXSR1, PAFAH1B1, PAFAH1B2, PELP1, PHC3, PHF20L1, PIK3R4, PLA2G5, PLAAT2, PMF1, PML, POU3F4, PPARA, PPFIA2, PPIL2, PPP3CC, PRKAA2, PRKN, PRO2964, PRRC1, PSG11, PSMD4, PUF60,
RAB2A, RAB3A, RAD51, RAD54L, RASAL2, RASSF8, RBM34, RBMY2FP, RELB, RGS6, RGSL1, RHO, RIOK3, RNASEL, RNF14, RNF25, RNF40, RPL19, RPL27, RPL30, RPL32, RPL7A, RPL9, RPS20, RPS27,
RREB1, RRH, RRP8, S100A5, SCCPDH, SEC24A, SEMA4G, SEMA6D, SETD4, SHMT1, SHPK, SLC18A1, SLC25A14, SLC25A6, SLC28A2, SLC30A5, SLC4A1AP, SLC66A1, SLCO2B1, SNAP29, SNIP1, SPACA1, SRC, SRRD, SRRT,
SSX2IP, ST3GAL2, STAM2, SUGP1, SUV39H1, SYF2, SYN3, TAPT1, TAS2R16, TAS2R4, TAS2R7, TCL6, TCP10L, TEX13B, TEX41, TFIP11, THOC5, TIMELESS, TLE1, TMLHE, TNFAIP1, TNK1, TNKS, TNR, TPT1,
TRAFD1, TRPC3, TRPC7, TTC21B, TTC38, TTPA, TUBGCP4, TYRO3, UBE2B, UBE2L3, UFD1, USP19, USP49, VPS50, WDFY3, WDR4, XPC, XYLB, YBX2, ZIC4, ZIM2, ZNF142, ZNF235, ZNF324B, ZNF79

Gene list: NR1D2 knockdown 96h HT29
